Set: 9hr ethanol
Species: Rattus norvegicus
Database: Enrichr library TG GATES 2020
Set type: genes differentially expressed in rat or human cells and tissues after a compound
Resource: https://toxico.nibiohn.go.jp/english/

Genes (79):
- Pdlim2 (PDZ and LIM domain 2)
- Ro60 (Ro60, Y RNA binding protein)
- Fasn (fatty acid synthase)
- Adh4 (alcohol dehydrogenase 4 (class II), pi polypeptide)
- Tmem64 (transmembrane protein 64)
- Cbfa2t3 (CBFA2/RUNX1 partner transcriptional co-repressor 3)
- Mrpl47 (mitochondrial ribosomal protein L47)
- Zfp958l1 (zinc finger protein 958 like 1)
- Mid1ip1 (MID1 interacting protein 1)
- Fgf21 (fibroblast growth factor 21)
- Tubb4b (tubulin, beta 4B class IVb)
- Mvd (mevalonate diphosphate decarboxylase)
- Slc9d1 (solute carrier family 9 member D1)
- Nupr1 (nuclear protein 1, transcriptional regulator)
- Slc25a25 (solute carrier family 25 member 25)
- Enpp2 (ectonucleotide pyrophosphatase/phosphodiesterase 2)
- Wsb1 (WD repeat and SOCS box-containing 1)
- Golph3l (golgi phosphoprotein 3-like)
- Acaca (acetyl-CoA carboxylase alpha)
- Elovl6 (ELOVL fatty acid elongase 6)
- Slc2a5 (solute carrier family 2 member 5)
- Fzd4 (frizzled class receptor 4)
- Nop58 (NOP58 ribonucleoprotein)
- Rbm39 (RNA binding motif protein 39)
- Sqle (squalene epoxidase)
- Dph5 (diphthamide biosynthesis 5)
- Exph5 (exophilin 5)
- Sgk1 (serum/glucocorticoid regulated kinase 1)
- Fabp7 (fatty acid binding protein 7)
- Mtmr7 (myotubularin related protein 7)
- Cyp17a1 (cytochrome P450, family 17, subfamily a, polypeptide 1)
- Eif1a (eukaryotic translation initiation factor 1A)
- Rasgef1b (RasGEF domain family, member 1B)
- Bcl6b (BCL6B, transcription repressor)
- Hmgcs1 (3-hydroxy-3-methylglutaryl-CoA synthase 1)
- Akt1 (AKT serine/threonine kinase 1)
- Pklr (pyruvate kinase L/R)
- Nolc1 (nucleolar and coiled-body phosphoprotein 1)
- Pcsk6 (proprotein convertase subtilisin/kexin type 6)
- Ripk4 (receptor-interacting serine-threonine kinase 4)
- Pcsk9 (proprotein convertase subtilisin/kexin type 9)
- Adcyap1r1 (ADCYAP receptor type I)
- Tkfc (triokinase and FMN cyclase)
- Sult2b1 (sulfotransferase family 2B member 1)
- Heatr3 (HEAT repeat containing 3)
- Idi1 (isopentenyl-diphosphate delta isomerase 1)
- Klf10 (KLF transcription factor 10)
- Amigo3 (adhesion molecule with Ig like domain 3)
- Pdk4 (pyruvate dehydrogenase kinase 4)
- Echdc1 (ethylmalonyl-CoA decarboxylase 1)
- Cth (cystathionine gamma-lyase)
- Ciita (class II, major histocompatibility complex, transactivator)
- Cyb5b (cytochrome b5 type B)
- Pak1ip1 (PAK1 interacting protein 1)
- Msmo1 (methylsterol monooxygenase 1)
- Cobl (cordon-bleu WH2 repeat protein)
- Fbxo33 (F-box protein 33)
- Scd (stearoyl-CoA desaturase)
- Osbpl1a (oxysterol binding protein-like 1A)
- Slc6a9 (solute carrier family 6 member 9)
- Prss32 (protease, serine, 32)
- Fdft1 (farnesyl diphosphate farnesyl transferase 1)
- Ccdc77 (coiled-coil domain containing 77)
- RGD1559600 (RGD1559600)
- Cadm1 (cell adhesion molecule 1)
- Glyat (glycine-N-acyltransferase)
- Gpam (glycerol-3-phosphate acyltransferase, mitochondrial)
- Mtf1 (metal-regulatory transcription factor 1)
- Dpf3 (double PHD fingers 3)
- Tuba4a (tubulin, alpha 4A)
- Ppm1k (protein phosphatase, Mg2+/Mn2+ dependent, 1K)
- Rexo2 (RNA exonuclease 2)
- Cyp4a3 (cytochrome P450, family 4, subfamily a, polypeptide 3)
- Nqo1 (NAD(P)H quinone dehydrogenase 1)
- Nfil3 (nuclear factor, interleukin 3 regulated)
- Tspo (translocator protein)
- Nfe2 (nuclear factor, erythroid 2)
- Lgals9 (galectin 9)
- LOC102555400
